Gene list: Clock mutant mouse GSE454 sample 1530
Species: Mus musculus
Database: Enrichr library Gene Perturbations from GEO
Study: GSE454
Set type: genes differentially expressed after knockdown, knockout, mutation or overexpression of the named gene
Resource: http://www.ncbi.nlm.nih.gov/geo/

Up-regulated or higher (254):
GM19491, Gclc, Prxl2a, Cfhr4, Enpp2, Pgrmc1, Dscaml1, Tmem176a, Lpl, Suclg1, Bhmt, Pipox, Psen2, Wfdc21, Erdr1x, H2-K2, U90926, Acot13, Adipor2, Fabp2, Sat1, Igkv4-74, Hao2, Mug1, Fhit,
Ndufs3, Eci1, Qdpr, Alas2, Osbpl1a, Rps5, Ccl9, Htatip2, Dcn, Vtn, Mia2, Ropn1l, Hsd3b5, C80012, Tmco1, Tmem150a, Cish, Mrpl27, Socs2, LOC100043921, Ccnl2, Mcfd2, F10, Meig1, Ethe1,
Cstb, Plbd1, B3galt2, Pcbd2, Sec11c, Rnaset2a, Fmc1, Mt2, Sh3pxd2a, Ocel1, Idi1, Apoc2, Rpl36, Srsf5, Otc, Cyp2b10, Ech1, Rpl7, Mrpl30, Uqcrh, Higd2a, Rundc3a, Chuk, Pemt, Coq3,
Asgr2, Adh4, Rab18, Cox7b, Cox4i1, C4bp, Snrpd2, Ca5a, Rbp1, Aldh9a1, Ctsh, Selenos, Hspbp1, AW112010, Cyp3a25, Cnpy2, Gas2, Rad51b, Ddc, Alad, C9, Vps28, Scarb1, Mrpl23, Rps27a,
Gm4983, Hspe1, Gclm, Gstm2, Mpp1, 1600014C10Rik, Gstm6, Sec61g, Timm23, Cox7a2, Gstm3, Uros, H2-T11-ps, Ndufb9, Rpl13, Entpd4, Ggnbp1, Cox16, Elovl2, Fermt2, Rida, Mfsd1, Htra2, Prodh2, Chrna1,
Hk1, Mbl2, Lipc, Orm1, Srsf2, Plpp3, Gpatch2, Ehhadh, Lbp, Rpl10a, Mrap, Sigmar1, Mcee, Cryz, Hoxd9, Mt1, Chchd3, Hmgcs1, Cyp2d26, D6Ertd47e, Htr5a, Adh1, Nhp2, Cyp2c39, Cebpb, Sptssa,
Samd10, Hp, Rpl3, Mgst1, Aqp8, Cops9, Hsd17b2, Ppib, Rpl22l1, Afm, H2-L, Etfdh, Rpl23a, Atp5f1c, Bckdhb, Retreg1, Cyp2b9, Ndfip1, Hpcal1, Nr1h4, Sec61b, Uqcrb, Ca14, Hagh, Gucy2e,
Tmem59, Aadat, Cfhr1, Lactb2, Elovl5, Spryd4, Upp2, H3c3, Rsrp1, Hrg, Azgp1, Elovl1, Cela1, Acsl5, Rnf181, Rtn4, Gng5, Ugt1a10, Serpina3k, Atp6v0b, Dld, Gm14326, Uqcrc2, Tpmt, Phlda1,
Cpn1, Stx2, Glrx, Ran, Tat, Nit2, Gamt, Apcs, Tuft1, Aifm1, Gps1, Hgfac, Thrsp, Gstk1, Lonp2, G6pc1, Sar1b, Pcbd1, Fabp5, Lamtor5, Ndufb11, Vmp1, Aldh1a7, Maged1, Agxt,
Trim43b, Asic2, Mocs2, Me1, F13b, Gjb1, Cd59a, Ndufab1, Fggy, Tfpi2, Keg1, Serpina3n, H2af-ps2, Cpox, Hpgd, Sod2, Mrpl13, Ang2, Ap3m1, Rbbp7, Fdft1, Msmo1, Serpind1, BC004004, Vps41,
Ndufb3, Bhmt2, Micos13

Down-regulated or lower (346):
Aup1, Acaa1b, Psmd11, Prdx1, Azin1, Sec31a, Pigt, Dstn, Rhoa, Hdgf, Scamp3, Slc39a7, Abce1, Rpl8, Laptm4a, Adi1, Por, Vnn3, Myl12a, Dsg2, Tomm7, Gm9292, Cyp2a5, H2-Q8, Tpt1,
Nnmt, Mir686, Abcc2, Nisch, Manf, Aamp, Psca, Elavl1, Cyp3a13, Atp6v1h, Eef2, Aldob, Cltc, Eif4a3, Snap47, Aldoa, Hspa1b, Cdhr5, Srp9, Sardh, Bag3, Cd74, 6430706D22Rik, Gnmt, Defa20,
Mup1, Trappc3, Ndufa6, Gm10845, Eef1d, Ubb, Nnt, Rnf10, Ilrun, Ppp3r1, LOC67527, Raly, Prkcsh, Efna1, Ifi27, Hpx, Uqcr10, Ces1g, Tkt, Rasgrp2, Entpd5, Srm, Hint2, Rplp0, Defa35,
Hc, Pex6, Ssr3, Emd, Gm3724, Hsd17b11, Lpgat1, Atp1a1, Serp1, Gnai3, Tmod3, Cyp2e1, Elovl6, Drap1, Rpsa-ps10, Ptp4a2, Cyp4a32, Kap, Apob, Edem2, Sqstm1, Pthlh, Rab5c, Cyp2c29, Cps1,
H2-Q2, Cyp2d9, Ube2l3, Scx, Rpl19, Tnpo3, Nudcd2, Psap, Chchd7, C1qc, Sc5d, Epn1, Gorasp2, Mif4gd, Gm10221, Cox7c, Ass1, Mdh2, Actg1, Rpl34, Tram1, Slc25a39, Ces1c, Pea15a, Dnajc3,
Rai1, Flii, Aadac, Plg, Cog6, Actb, Hdlbp, Cd1d2, Creld2, Bcl6, Fkbp1a, Perp, Tspan4, Cyp3a11, Clec4f, Mbd6, Gcsh, Ppia, Vamp8, Aars1, Jak1, Prkacb, Tsc22d1, Dhrs4, Pdia3,
Cyp7b1, Acaa2, Aldh3a2, Serinc1, Trim28, Dynll1, Colgalt1, Hsp90b1, Ltbr, Dio1, Arf5, Chtf8, Rps2, Tpp1, Comt, Cst3, Rnf149, Aqp9, Dynll2, Gstm1, Fkbp2, Gm2a, Serpina1e, Stim1, Errfi1,
Sec24c, Col9a1, Retreg2, Copa, Trp53inp2, Grina, Lamp1, Surf4, Guk1, Slc26a1, Tmem234, Hmgcs2, Arl5a, Rnasek, Sec61a1, Akt2, Gpx3, Cyp2d10, Bsg, Siah2, Wbp1l, Gatd3a, Ly6c1, Egfl8, Fn1,
Slc52a2, Chp1, Map1lc3a, Mxd4, Naa60, Cyp4a10, Pdha1, Hba-a1, Pcbp1, Gpld1, Wdr83os, Nucleolin, Serpina1c, Sec23b, Krtap5-1, Ywhaz, Xdh, Rcan1, Cyp4v3, Pcx, Arpc4, Mrfap1, Serpina3m, Slc35d1, Nr1h3,
Rps18-ps6, Ptp4a1, Cuta, Eif5, Slc6a13, Fbl, Tmem14c, Acy3, Cyp2a12, Tle5, Thrap3, Usp2, Pcsk6, Furin, Tradd, Fmo5, G0s2, Lrrc58, Rab8a, Nherf1, Apoh, Hsd17b12, Dxo, Ubap1, Tysnd1,
AI506816, Foxa3, Pex11a, Cpt1a, Man2a1, Sec13, Atf5, Slc25a25, Slc66a2, Ak4, Ndufs2, Arf4, Eif2s3x, Skp1, Ogdh, Yipf1, Sftpb, Usp10, Nrep, Egfr, Nipsnap1, Sec16a, Gsk3a, Cited2, LOC100503923,
Pigr, Cyp4a14, Snx3, Camk2b, Lrpprc, Lrrc59, S100a13, Hes6, Rsph1, Aplp2, Prnp, Hsph1, Tmem205, Ly6e, Sod1, Slc25a47, Glns-ps1, Cox6a1, Tspo, Cyp2d12, Ppm1a, Tmed9, Chd4, Pcbp2, Sh3d19,
Omt2b, Reep6, Ubqln1, Cdk2ap2, Ahcy, Ahsg, Faah, Eif3g, Cyp4a12b, U2af1, Dap, Taf10, Mrpl28, Csde1, Kif20a, Tmsb4x, Cd99, Hnrnpm, Chpt1, LOC674800, Glul, Mrps34, Cct4, Apoc1, Dnaja1,
Arpc3, Mid1ip1, H1f2, Slc37a4, Orm2, Tmed2, Apoa4, Gpd1, Slc35b1, Samm50, Cant1, Mcl1, Gtpbp4, Sec11a, Arhgdia, Litaf, Lmo7, Csnk1g2, Itih3, Plin2, Tlcd4
